# ATOX1

Organism: Homo sapiens
Source: Harmonizome dataset CM4AI KOLF21J CRISPRi Gene Perturbation Atlas
Set type: gene perturbation
Association: gene-gene perturbation associations by differential expression of gene A following perturbation of gene B
Measurement: gene expression by RNA-seq

antioxidant 1 copper chaperone. This gene encodes a copper chaperone that plays a role in copper homeostasis by binding and transporting cytosolic copper to ATPase proteins in the trans-Golgi network for later incorporation to the ceruloplasmin. This protein also functions as an antioxidant against superoxide and hydrogen peroxide, and therefore, may play a significant role in cancer carcinogenesis. Because of its cytogenetic location, this gene represents a candidate gene for 5q-syndrome. [provided by RefSeq, Jul 2008] (NCBI Entrez Gene Database, 475)

Increased expression (274):
SOX21, HSD11B1, NTRK1, RAD21L1, HBM, VSIG1, PDCD1LG2, HIPK4, SHE, BEST2, MT2A, SLC25A20, PRSS3, MT1G, LEF1, MT1H, MT1M, POTEI, FRMPD2, PARP10, ADRA2C, DHX58, ZNF804A, LOC124906010, IL18R1,
CCDC87, ADAM18, CFAP53, PLA2G4D, EBF1, PHETA2, RHOJ, ACAN, ANKRD7, KCNMB1, CEP295NL, RPE65, LYST, PCDHB1, TNC, LRRC56, PDE7B, TM4SF20, BMP8B, NPSR1, GSTM2, HES3, HES4, VRK2, CA1,
ARSA, NECTIN4, TMC3, OR4D9, ATP1A4, MANF, RAMP3, PANO1, ERAP2, IL23R, RSPH1, MYO1G, MMP21, SLC39A4, POSTN, CACNB3, USP50, GPHB5, RDH16, TMEM89, SPINK13, KRT72, RASGRF1, LOC112267897, TMPRSS4,
IFIT1B, PROZ, ASB9, SRPK3, DOK7, MYL10, F5, NDP, ACE2, BEST1, PNPLA7, TMPRSS5, ABCC11, TEX53, SAXO4, H3C14, OR52P1, CFAP206, DIPK1C, BLTP3A, DNAAF8, CCN3, MRNIP, ACP3, DUSP8,
FRK, IL1R2, TAS2R30, SCARA5, SYCP1, COL19A1, COL7A1, AGTR1, MYO7A, SLC26A3, SLC16A11, NXPH3, MUC6, OR2A42, SPDYE6, RS1, RGS21, SLC9A2, SPRTN, TLR2, SCRT2, ZIC4, C10orf67, IL31RA, CCR6,
MTNR1B, CCDC81, OR5H1, PCDHB6, PITX2, SERPIND1, KLHL1, CDHR2, FAM163A, KLF5, ARG1, EMP1, FAM209B, XK, LMOD2, CDK20, LCT, IGFBP7, FNDC1, DRD5, CHRFAM7A, KRT15, CPO, CPM, HTR2A,
HS3ST6, PMP2, RPA4, EBF2, MLIP, EGR2, SAMD5, SERPINB8, KCNA1, ADAM12, ETV3L, TTC22, TTC24, TMEM255A, DDIT3, CCDC178, HLA-DQB2, SLA, GFY, DEFB135, PTPN20, CRYBA4, SMIM17, HTR1B, SDR42E2,
UBXN10, SLC22A31, SEL1L2, CSDC2, CDH26, CFP, FCN3, GALNT15, KCNK15, MMP19, C19orf81, PGM5, MT1F, MT1X, PPP1R3D, TGM2, PHOX2A, TMEM45B, IL10RA, FOXP3, GRAPL, DISP2, SHISA3, HSPB2, CARD9,
CHP2, EPX, MNX1, TMIGD2, AMER3, DCST1, ZC3H11B, KIF12, ZNF396, C2CD2L, NOP58, CLP1, ERICH1, FBXO28, RPS18, CYP51A1, PLRG1, FER, UBA1, RASA4, GPD1L, SLTM, HRK, GCK, FAM110C,
EIF1, TRPM2, AURKB, POLR2I, NAP1L3, CENPU, FSBP, PSMG3, RNF208, TMEM209, RPLP2, MT1E, RPS24, SHC3, XBP1, TUFM, TRIP4, SNRNP48, PAQR3, SDAD1, NFE2L3, AP3S1, DOCK2, F8, SLC5A5,
MCM8, PRTFDC1, NCLN, ATAD5, YWHAH, CAPN2, CRIPT, MCM9, MPST, PIK3R4, SLC25A22, MTERF3, TMCC2, MACROH2A2, VSIG10, ZNF670, METTL25B, SYT3, LEMD2, CCDC51, SLC30A1, OTULIN, GREB1L, C9orf78

Decreased expression (132):
- TCF24 (transcription factor 24)
- ATOX1 (antioxidant 1 copper chaperone)
- MPV17L (MPV17 mitochondrial inner membrane protein like)
- DCC (DCC netrin 1 receptor)
- RNF6 (ring finger protein 6)
- IKZF1 (IKAROS family zinc finger 1)
- INHBE (inhibin subunit beta E)
- IL17RC (interleukin 17 receptor C)
- COL8A2 (collagen type VIII alpha 2 chain)
- FICD (FIC domain protein adenylyltransferase)
- ZNF283 (zinc finger protein 283)
- GGT7 (gamma-glutamyltransferase 7)
- CDH2 (cadherin 2)
- CCNE1 (cyclin E1)
- MED22 (mediator complex subunit 22)
- BMF (Bcl2 modifying factor)
- RPTOR (regulatory associated protein of MTOR complex 1)
- WDR26 (WD repeat domain 26)
- ARPIN (actin related protein 2/3 complex inhibitor)
- PCDH9 (protocadherin 9)
- KIF20B (kinesin family member 20B)
- STX4 (syntaxin 4)
- SUPT20H (SPT20 homolog, SAGA complex component)
- NPHP1 (nephrocystin 1)
- PCDH11X (protocadherin 11 X-linked)
- PLD1 (phospholipase D1)
- MAD1L1 (mitotic arrest deficient 1 like 1)
- SPDYE16 (speedy/RINGO cell cycle regulator family member E16)
- RAB3D (RAB3D, member RAS oncogene family)
- SDCCAG8 (SHH signaling and ciliogenesis regulator SDCCAG8)
- TAGLN2 (transgelin 2)
- CYREN (cell cycle regulator of NHEJ)
- NAP1L4 (nucleosome assembly protein 1 like 4)
- SFXN5 (sideroflexin 5)
- SHROOM1 (shroom family member 1)
- ACTL6B (actin like 6B)
- LRMDA (leucine rich melanocyte differentiation associated)
- SFTPB (surfactant protein B)
- OXTR (oxytocin receptor)
- ALX1 (ALX homeobox 1)
- KCNE1 (potassium voltage-gated channel subfamily E regulatory subunit 1)
- ZNF222 (zinc finger protein 222)
- FAM90A1 (family with sequence similarity 90 member A1)
- SPATA20 (spermatogenesis associated 20)
- STAR (steroidogenic acute regulatory protein)
- ABO (ABO, alpha 1-3-N-acetylgalactosaminyltransferase and alpha 1-3-galactosyltransferase)
- HMGCLL1 (3-hydroxy-3-methylglutaryl-CoA lyase like 1)
- RNF17 (ring finger protein 17)
- CDK3 (cyclin dependent kinase 3)
- TLR5 (toll like receptor 5)
- ABCC3 (ATP binding cassette subfamily C member 3)
- CFAP45 (cilia and flagella associated protein 45)
- H2BC13 (H2B clustered histone 13)
- COLEC11 (collectin subfamily member 11)
- OPLAH (5-oxoprolinase, ATP-hydrolysing)
- PGAM2 (phosphoglycerate mutase 2)
- EPPIN (epididymal peptidase inhibitor)
- GNAT2 (G protein subunit alpha transducin 2)
- NAP1L5 (nucleosome assembly protein 1 like 5)
- PCDHGA5 (protocadherin gamma subfamily A, 5)
- STAT5A (signal transducer and activator of transcription 5A)
- SPTBN5 (spectrin beta, non-erythrocytic 5)
- MESP2 (mesoderm posterior bHLH transcription factor 2)
- PCDHGB1 (protocadherin gamma subfamily B, 1)
- CLEC2L (C-type lectin domain family 2 member L)
- P2RX7 (purinergic receptor P2X 7)
- STARD3NL (STARD3 N-terminal like)
- GAB3 (GRB2 associated binding protein 3)
- SP140L (SP140 like nuclear body protein)
- ETV2 (ETS variant transcription factor 2)
- KIF26A (kinesin family member 26A)
- SNX31 (sorting nexin 31)
- PODNL1 (podocan like 1)
- STK31 (serine/threonine kinase 31)
- NKPD1 (NTPase KAP family P-loop domain containing 1)
- KIAA1217 (KIAA1217)
- NEIL2 (nei like DNA glycosylase 2)
- KIAA0825 (KIAA0825)
- POU2F1 (POU class 2 homeobox 1)
- H2AC14 (H2A clustered histone 14)
- CCDC33 (coiled-coil domain containing 33)
- SPATA17 (spermatogenesis associated 17)
- EFNB1 (ephrin B1)
- SIRT2 (sirtuin 2)
- ILDR1 (immunoglobulin like domain containing receptor 1)
- TNS1 (tensin 1)
- SLC25A29 (solute carrier family 25 member 29)
- ST14 (ST14 transmembrane serine protease matriptase)
- RNF43 (ring finger protein 43)
- TMEM102 (transmembrane protein 102)
- HEMK2 (HemK methyltransferase 2, ETF1 glutamine and histone H4 lysine)
- VASH2 (vasohibin 2)
- NFS1 (NFS1 cysteine desulfurase)
- RAB17 (RAB17, member RAS oncogene family)
- BID (BH3 interacting domain death agonist)
- CENPA (centromere protein A)
- CPN1 (carboxypeptidase N subunit 1)
- SLC41A1 (solute carrier family 41 member 1)
- SERPINF2 (serpin family F member 2)
- NLRC5 (NLR family CARD domain containing 5)
- SIX5 (SIX homeobox 5)
- STK32A (serine/threonine kinase 32A)
- CHCHD10 (coiled-coil-helix-coiled-coil-helix domain containing 10)
- RAB11FIP3 (RAB11 family interacting protein 3)
- NMT1 (N-myristoyltransferase 1)
- HIF1AN (hypoxia inducible factor 1 subunit alpha inhibitor)
- MICALL1 (MICAL like 1)
- RANBP17 (RAN binding protein 17)
- MYBPC1 (myosin binding protein C1)
- ICMT (isoprenylcysteine carboxyl methyltransferase)
- BAZ1A (bromodomain adjacent to zinc finger domain 1A)
- PDIK1L (PDLIM1 interacting kinase 1 like)
- SERBP1 (SERPINE1 mRNA binding protein 1)
- GALNT2 (polypeptide N-acetylgalactosaminyltransferase 2)
- MEN1 (menin 1)
- NOTCH1 (notch receptor 1)
- COX14 (cytochrome c oxidase assembly factor COX14)
- CREB5 (cAMP responsive element binding protein 5)
- SLIT3 (slit guidance ligand 3)
- ZNF714 (zinc finger protein 714)
- PJA2 (praja ring finger ubiquitin ligase 2)
- CNOT4 (CCR4-NOT transcription complex subunit 4)
- KTN1 (kinectin 1)
- TMEM185A (transmembrane protein 185A)
- FKBP9 (FKBP prolyl isomerase 9)
- ZNF354B (zinc finger protein 354B)
- KANSL1 (KAT8 regulatory NSL complex subunit 1)
- GON7 (GON7 subunit of KEOPS complex)
- CACNG8 (calcium voltage-gated channel auxiliary subunit gamma 8)
- CNGA1 (cyclic nucleotide gated channel subunit alpha 1)
- BMPR1B (bone morphogenetic protein receptor type 1B)
- PDLIM7 (PDZ and LIM domain 7)
